Organism: Rattus norvegicus
Source: Enrichr library Drug Perturbations from GEO
Set type: genes differentially expressed after treatment with a drug or compound
Resource: http://www.ncbi.nlm.nih.gov/geo/

Up-regulated or higher (413):
Cfh, Ddah1, Dhtkd1, Ppp2ca, Kyat3, Tmem59, Palld, Rpl17, Rps9, Mthfd1, Rpl7, C1r, Qdpr, Rpl22, Ubb, Ctsl, Lamp2, Ociad1, Arg1, C4bpb, Ephx2, Chuk, C3, Gsta1, Nupr1,
Sdhc, Nbr1, Por, Eef1a1l2, Sdc2, Ces1c, Acmsd, Rps23, Tmem248, Tprg1l, Rps2-ps42, Pck1, SLCO1A2, Osgin1, Hspe1, Btg1, Rps16, Pabpc1, Rpl21, Nipsnap1, Oxr1, Ubc, Cpb2, Cd302, Actg1,
Vdac2, Rps26, Ak2, Rpl8, Acsl4, Nsa2, Tmem176a, Clpx, Zfp36l1, Mrfap1, Adh1c, Fcf1, Slc25a3, Gcdh, Ugt1a7c, Papss2, Rpl27a, Ugdh, Hmgn1, Pnp, Klf10, Sult2a2, Rpl9, Baat, Bnip3,
Spcs2, Hpd, Rps25, Insig2, Gpt, Slc38a4, Hsd17b11, Tm7sf2, Gstt3, Hsd17b4, Arf4, Rnase4, Oat, Serping1, Rpl23a, Sdhb, Serp1, Rpl30, LOC680367, Aass, Calr, Tma7, Suclg2, Rdh16, Rpl7a,
Rpl10a, Xbp1, Cyp4a1, Ndufa12, Esd, Rab5if, Orm1, Cyp4f4, Gls2, Acox1, Rpl31, Cyp2d2, Hp, Cltc, Sult1a1, C4a, Cfb, Rpl37a-ps12, Vdac3, Rpl5, Hsp90ab1, Hsd11b1, Acadm, Akr1d1, Hsp90aa1,
Cyp51, Hal, Nqo1, Slco1b2, Aldh3a2, Ndfip2, Cyp2c23, Lrrc58, Ass1, Glud1, Serinc3, Hpx, C1s, Rplp0, Ugt2b, Rab18, Aldh1a1, G0s2, Cdc50a, Egr1, Hsd17b12, Tmem176b, Rps27, Hspd1, Hsd17b6,
Cps1, Rps24, Cyp3a18, Rpl15, Acly, Gda, Uqcrc2, Rpl10, Pttg1ip, Ech1, Rgn, Ca3, Cct4, Plin2, Rps8, Clta, Aldh7a1, Sdhd, Hmgcs1, Itm2b, Gnmt, Map3k12, Atp5pd, Aldh6a1, Phyh,
Rack1, Enpp3, Cfi, Mdh1, Pigr, Cyp2d1, Zfp354a, Cyp4a3, Aadat, Clu, Ugt2b1, Sord, Rps5, Amacr, Mrpl55, Ndufb9, Serpind1, Fmo3, Rps2, Lcn2, Got1, Adhfe1, Rpl29, Cyp3a23-3a1, Cyp4f1,
Acadsb, Eef2, C9, Gsta4, Acsm3, Pdia5, Klkb1, Rpl35, Plg, Eci3, Rpl34, Lbp, Fam120a, Gcsh, Dpyd, Sult1c3, Tmem47, Cyp3a9, Cp, Insig1, Cyc1, Angptl4, Rps20, Hprt1, Idh2,
Acsl1, Mtss1, Ctss, Rpl18a, Ssr1, Pdk4, LOC100362049, Asl, Sdha, Rps28, Btf3, Retreg1, Fgb, Rpl12, Rup2l1, C4bpa, Hsp90b1, Cyp2e1, Gstk1, Pdia6, Mcfd2, Arf1, Vcp, Acot12, Slc25a5,
Ppa1, As3mt, Atp5po, Ghr, Rps7, Naca, Ptges3, G6pc1, Decr1, Itih4, Ddx3x, Aqp9, Psma6, Coa5, Otc, Cisd1, Pros1, Cmbl, Ifitm1, Eef1b2, Errfi1, Cyp3a2, Slc16a7, Acot4, Crip2,
Rad23b, F5, Rps18, Ptp4a1, Rps27a, Cyp2a1, Rpl23, Herpud1, Mtch2, Dnajc3, Eif3e, Pxmp2, Slc27a5, Rps15a, Id2, Rpl24, Cyp2d3, Rps4x, Adk, Glul, Cyp1a2, Etfa, Mt2, Apoa5, Rps29,
LOC100365106, Pah, Ehhadh, Msmo1, Cyb5a, Rpl3, Gpd1, Rpl6, Cyp27a1, Kmo, Rps12, Abcb11, Vapa, Upb1, Ndufb3, Rpl26, Atp6v0e1, Rnf130, Tcp1, Rps11, Slc27a2, Eif4ebp3, Tmed9, LOC100363987, Rpl36al1,
Hspa8, Ddx5, Fga, Dusp6, Tdo2, Pgam1, Ube2d3, LOC100363838, Dusp1, Fh, Srd5a1, Hspa5, Crp, Serpina3n, Tm9sf2, Apob, Cd14, Plaat3, Sult2a6, Tram1, Cyp8b1, Eef1a1, Kng2, Rida, Fn1,
Fetub, Nop10, Pzp2, Serinc1, Spcs3, Sar1b, Prodh1, Ccl6, Cyp2j4, Hacl1, Mug1, Ugp2, Eno1, Oaz1, Rps3a, Snx3, Inmt, Fgg, Uox, Slc10a1, Decr2, Ets2, Rpl37, Aldob, Sds,
Fcgr2b, Igfbp1, Kdelr2, Slc2a2, Rpl27, Pomp, Smim14, Pbld1, Rps21, Rps17, Npm1, Cyp2b2, Mfsd2a, Rpl4, Tax1bp1, Rab14, Adh5, Rps6, Cox4i1, SPINK3, Spink1, Nat8, Lonp2, Ahcy, Hmgcl, Cpt1a,
Xdh, Fmo1, Rab9a, Ubxn4, Chchd10, Pdhb, Rpl28, Fah, Mt1a, Dsp, Ces1d, Rps14

Down-regulated or lower (187):
A1I3, Aadac, Abcd3, Acat1, Acsl5, Actb, Afm, Ahsg, Alas1, Alb, Aldh1l1, Ambp, Amy2a3, Ang, Apoa1, Apoa2, Apoa4, Apoc1, Apoc3, Apoc4, Apoe, Apom, Atf5, Atl2, Atox1,
Atp5f1b, Atp5f1e, Atp5mc1, Atp5mc3, Atp5mg, Avpr1a, Bdh1, Bhmt, Bsg, Calm2, Carhsp1, Cat, Cavin3, Cd164, Cd81, Cdc42, Cdo1, Chchd2, Cmpk1, Comt, Coq8a, Cox7b, Cox8a, Csad, Cst3,
Cth, Ctsb, Cyp2a2, Cyp2c11, Cyp2c12, Cyp2c22, Cyp2c7, Dbi, Dcaf11, Ddt, Ei24, Elovl5, Enpp2, Ephx1, Etfb, Ethe1, F10, F2, Fabp1, Fads1, Fads2, Fahd1, Fth1, Ftl1, G6pd,
Gamt, Gapdh, Gbe1, Gc, Gchfr, Gckr, Glrx5, Gpx1, Gsta5, Gstm1, Gsto1, Gstt2, Gstz1, Gulo, HIST1H4B, Hamp, HBA1, Hbb-b1, Hes6, Hpn, Hsd17b10, Hsd17b2, Hsd3b7, Idh1, Ifi27,
Ifi27l2a, Igf1, Igfals, Khk, Krt8, Lamtor2, Ldha, Lipc, Hbbl1, LOC100361467, LOC257642, Mup4l1, Serpina3l, Arln, Mat1a, Mbl2, Mgmt, Mgst3, Mif, Mpc1, mt-Co2, mt-Cytb, mt-Nd1, mt-Nd2, mt-Nd3,
Ndufa11, Ndufa2, Ndufa6, Ndufa7, Ndufb1, Ndufc1, Ndufv2, P4hb, Pdia4, Pebp1, Pecr, Pemt, Pfn1, Pklr, Plin3, Podn, Ppp1r15b, Prdx1, Prodh2, Psmb6, Pygl, Rarres2, Rbp4, Rcan1, Rdh7,
Rpl41, Rpp21, RT1-CE12, Rup2, Scd, Sdc4, Serpina1, Serpina3c, Serpina4, Serpina6, Serpinf1, Slc25a1, Sod1, Spint2, Srebf1, Stard10, Sult1b1, Tat, Tf, Thrsp, Tkfc, Tmem205, Tmsb4x, Tpi1, Tpt1,
Tsc22d1, Tst, Ttc36, Ttr, Txn1, Ubd, Uqcrh, Uqcrq, Vdac1, Vkorc1, Vtn, Ybx1

Set: rosiglitazone DB00412 rat GSE21329 sample 2845
Study: GSE21329
